# HELB

Organism: Homo sapiens
Source: CM4AI KOLF21J CRISPRi Gene Perturbation Atlas, Harmonizome

Up-regulated genes (216):
ACSBG2 ACY3 ADAD2 ADAMTSL4 ADGRD1 ADGRG7 AGBL4 ALOXE3 AMER3 ANGPTL6 APLN ARHGAP20 ARHGEF11 ARHGEF38 ART1 ATF6 B4GALNT1 BACH2 BATF BMP5 BTBD9 BTNL2 C15orf62 C18orf32 C1orf141
C1QTNF8 C3orf22 C8orf74 CATSPER3 CATSPERZ CCDC13 CCDC17 CCDC198 CCDC87 CCR6 CD69 CDH6 CDHR5 CDKN2B CEP295NL CHRNA6 CHRND CHSY1 CIBAR2 CIMAP1B CIMAP1C CLDN34 CLEC6A CLIC3 CNBD1
CNDP2 CNGB3 CORO6 COX6A2 CRB1 CRIP1 CTAGE15 CYP26C1 CYP3A4 DCAF7 DEFB135 DES DLK1 DLX3 DOK6 DOK7 EFCAB3 EHF ENDOU ENTPD8 EPHX4 ETV2 ETV7 FAM120C FGF23
FLYWCH2 FNDC1 FOXD1 FOXR1 FREY1 FZD1 GADL1 GATA5 GIPC3 GMNC GNA12 GRAPL GREM1 GUCY2D H1-0 HBA2 HCST HERC2 IFIT1B IFITM5 IFNK IGSF10 IL17REL IL1R2 IL20RA
IP6K3 ITIH6 ITLN2 JTB KCNK6 KDM5C KISS1 KLHL33 KLK11 KRTAP5-10 LAX1 LGALS3BP LGSN LPAR5 LRRC19 MAP7D1 MIA MINPP1 MORC1 MPL MRC1 MRPS10 MSLN MYL4 NAA50
NANOS2 NAT16 NCF1 NECTIN4 NFKBIA NKX3-1 NMBR NME9 NMNAT3 NPC1L1 NPNT NUDT18 NXPH3 OAZ2 OR2AT4 OR2B6 OR2W3 OR8H1 ORM2 OSTC P2RX6 PAX2 PHF2 PLEK2 PLK5
PP2D1 PPP1R14C PRB2 PRKAG3 PRRT1B PRSS36 PSG9 PTGFR PTH2 PXT1 RAET1G RBM20 RIIAD1 RNASE7 RNF151 RNF4 RPL3L RTN4RL1 RXRG SCN7A SCRT1 SEPTIN12 SGPP2 SHISAL2A SIAH2
SIGLEC9 SLC18A1 SLC22A7 SLC22A9 SMARCA5 SPATA3 SPATA31H1 SPATA46 SPMIP11 ST6GALNAC6 STEAP4 SYNE3 SYT9 TAF9B TAS2R19 TEKT1 TESPA1 TEX53 TM4SF19 TM4SF20 TMEM171 TMEM240 TMEM270 TMEM31 TMPRSS11A
TNFRSF19 TNFSF15 TRMT2A TUNAR VAMP2 VWA3B WDFY4 WFDC11 WNT3 WT1 XCR1 ZMPSTE24 ZMYND12 ZNF283 ZNF551 ZNF575
